CPC006 A549 6H-teniposide-1.25
Homo sapiens, Enrichr library LINCS L1000 Chem Pert

Set type: genes differentially expressed after treatment with a drug or compound
Resource: https://clue.io/

Up-regulated or higher (101):
ABHD6 ADAP1 ADH5 AHR ALOX5AP ALPK1 ANXA11 AP2S1 APOE ARID5B ARL4A ARMC1 ARSD ASB4 ATOSB ATP6V0A2 BTBD2 CALU CARD8 CBLL1 CCDC177 CDC6 CDK18 CEP83 CHERP
CLIP1 CNOT4 CNPPD1 COX7C CPA2 CPSF7 CYP2W1 DAG1 DDB2 DDIT4 DDX31 DGCR6L DTX2 DYRK1B DYRK2 ELAVL2 ELOVL6 ENC1 ENTPD4 ERAP1 ESM1 FAM163A FBLN1 FBXO24 FGFR2
FLNA FOXI1 FZD9 GDF10 GNL3L HAB1 HOOK2 HUNK HUS1 IFNA14 IFT81 IL12A ITGB3BP ITSN1 KAZALD1 KRT10 L1CAM MAP7D1 MAPRE3 MOCS2 MRM1 NOP14-AS1 NOS3 NOX4 NPAS2
NR0B1 NR0B2 NR1H2 NRG1 OAT P4HTM PPP1CA PREPL PTPRJ RSU1 SHTN1 SLC5A6 SND1-IT1 SOS2 STOML2 STXBP1 SUGCT TAX1BP1 TGFBR2 TMEM186 TRIM13 UBE2C UBQLN2 WASHC3 ZBTB24
ZNF821

Down-regulated or lower (112):
- CYP3A43 (cytochrome P450 family 3 subfamily A member 43)
- CHKA (choline kinase alpha)
- BBS4 (Bardet-Biedl syndrome 4)
- PTK2B (protein tyrosine kinase 2 beta)
- ATP5MJ (ATP synthase membrane subunit j)
- NUCB1 (nucleobindin 1)
- APPBP2 (amyloid beta precursor protein binding protein 2)
- ENPP1 (ectonucleotide pyrophosphatase/phosphodiesterase 1)
- CIC (capicua transcriptional repressor)
- CDKL5 (cyclin dependent kinase like 5)
- CDH18 (cadherin 18)
- HGF (hepatocyte growth factor)
- AURKB (aurora kinase B)
- CNTLN (centlein)
- FERMT2 (FERM domain containing kindlin 2)
- GTPBP4 (GTP binding protein 4)
- GFI1B (growth factor independent 1B transcriptional repressor)
- MYL9 (myosin light chain 9)
- COL5A1 (collagen type V alpha 1 chain)
- CGGBP1 (CGG triplet repeat binding protein 1)
- EHMT1 (euchromatic histone lysine methyltransferase 1)
- ITGB5 (integrin subunit beta 5)
- PGM1 (phosphoglucomutase 1)
- GPATCH3 (G-patch domain containing 3)
- AQP1 (aquaporin 1 (Colton blood group))
- STAT5B (signal transducer and activator of transcription 5B)
- KAT7 (lysine acetyltransferase 7)
- FMO2 (flavin containing dimethylaniline monoxygenase 2)
- NUP62 (nucleoporin 62)
- PRY (PTPN13 like Y-linked)
- ZC2HC1C (zinc finger C2HC-type containing 1C)
- CCDC28B (coiled-coil domain containing 28B)
- ANK3 (ankyrin 3)
- ERAP1 (endoplasmic reticulum aminopeptidase 1)
- RPN1 (ribophorin I)
- HESX1 (HESX homeobox 1)
- NIPSNAP1 (nipsnap homolog 1)
- TIMELESS (timeless circadian regulator)
- CCL5 (C-C motif chemokine ligand 5)
- EGFR (epidermal growth factor receptor)
- AURKA (aurora kinase A)
- DAXX (death domain associated protein)
- FUBP1 (far upstream element binding protein 1)
- CTRB2 (chymotrypsinogen B2)
- TMCO1 (transmembrane and coiled-coil domains 1)
- APAF1 (apoptotic peptidase activating factor 1)
- HROB (homologous recombination factor with OB-fold)
- GNL3L (G protein nucleolar 3 like)
- GRK3 (G protein-coupled receptor kinase 3)
- PLXNA1 (plexin A1)
- TMEM230 (transmembrane protein 230)
- FAM215A (family with sequence similarity 215 member A)
- CSPG5 (chondroitin sulfate proteoglycan 5)
- ANKRD27 (ankyrin repeat domain 27)
- CD84 (CD84 molecule)
- CAMK2B (calcium/calmodulin dependent protein kinase II beta)
- GUCA2B (guanylate cyclase activator 2B)
- GPR25 (G protein-coupled receptor 25)
- BTN3A1 (butyrophilin subfamily 3 member A1)
- CES3 (carboxylesterase 3)
- DEGS1 (delta 4-desaturase, sphingolipid 1)
- LYRM1 (LYR motif containing 1)
- ACTB (actin beta)
- C2CD2 (C2 calcium dependent domain containing 2)
- ARMC9 (armadillo repeat containing 9)
- CHRNG (cholinergic receptor nicotinic gamma subunit)
- ANKRD36BP2 (ankyrin repeat domain 36B pseudogene 2)
- NENF (neudesin neurotrophic factor)
- CASP10 (caspase 10)
- ATP2B1 (ATPase plasma membrane Ca2+ transporting 1)
- CNIH1 (cornichon family member 1)
- CIB2 (calcium and integrin binding family member 2)
- PSME2 (proteasome activator subunit 2)
- BAD (BCL2 associated agonist of cell death)
- ARMC8 (armadillo repeat containing 8)
- ARHGEF40 (Rho guanine nucleotide exchange factor 40)
- ESRRA (estrogen related receptor alpha)
- DBN1 (drebrin 1)
- CD47 (CD47 molecule)
- CLCC1 (chloride channel CLIC like 1)
- TFDP1 (transcription factor Dp-1)
- PPARG (peroxisome proliferator activated receptor gamma)
- BET1 (Bet1 golgi vesicular membrane trafficking protein)
- CEBPB (CCAAT enhancer binding protein beta)
- ENOPH1 (enolase-phosphatase 1)
- APOOL (apolipoprotein O like)
- DIAPH1 (diaphanous related formin 1)
- COL4A6 (collagen type IV alpha 6 chain)
- FGF18 (fibroblast growth factor 18)
- CD81 (CD81 molecule)
- OXCT1 (3-oxoacid CoA-transferase 1)
- GSTA1 (glutathione S-transferase alpha 1)
- CAMKK2 (calcium/calmodulin dependent protein kinase kinase 2)
- ACSL5 (acyl-CoA synthetase long chain family member 5)
- FCAR (Fc alpha receptor)
- CDC14B (cell division cycle 14B)
- CD86 (CD86 molecule)
- NGRN (neugrin, neurite outgrowth associated)
- ASB1 (ankyrin repeat and SOCS box containing 1)
- WDR26 (WD repeat domain 26)
- PXN (paxillin)
- UTP25 (UTP25 small subunit processome component)
- GTF2A1 (general transcription factor IIA subunit 1)
- LSR (lipolysis stimulated lipoprotein receptor)
- ARHGDIB (Rho GDP dissociation inhibitor beta)
- KIF2C (kinesin family member 2C)
- EIF4G1 (eukaryotic translation initiation factor 4 gamma 1)
- CLDN9 (claudin 9)
- CYP2D6 (cytochrome P450 family 2 subfamily D member 6 (gene/pseudogene))
- GNAO1 (G protein subunit alpha o1)
- ELMO1 (engulfment and cell motility 1)
- GTF2E2 (general transcription factor IIE subunit 2)
